Pentamidine (isethionate)_C32
Homo sapiens, Harmonizome dataset Tahoe Therapeutics Tahoe 100M Perturbation Atlas

Pentamidine (isethionate) perturbation in C32 cell line (Tahoe Therapeutics)

Set type: drug perturbation
Association: gene-drug perturbation associations by differential expression of gene following drug perturbation
Measurement: gene expression by RNA-seq

Increased expression (100):
ASPH, PHF21A, NDRG1, NLGN1, TANC2, UBR5, IGFBP3, HIVEP3, CD109, CENPF, PTK2, MDGA2, HILPDA, PITPNC1, GPC6, GBE1, HSP90AB1, MT2A, KMT2C, MAML3, PRELID2, HSP90AA1, CTTNBP2, PLOD2, KIRREL1,
VGF, PFKFB4, B2M, ZNF638, SETBP1, CLMN, FNDC3B, SLC2A3, KMT2E, FYN, NUP58, LEF1, TAC4, ZNF292, FOSL1, KTN1, PPFIA4, PCDH7, SCD, PDK3, TMEM178B, RBPJ, VEGFA, TOP2A, INSIG1,
NUCKS1, JARID2, GALNT18, RFX7, CABIN1, RPS12, PTPN14, FMNL2, MGAT5, ATXN1, RNASE12, NAV1, MEF2A, AGAP1, RNF150, CHD1L, SSBP3, UBA6, UTRN, FLNB, TIMP3, IGF1R, ATP2B1, ZNF704, KDM5B,
TIMP2, AKAP12, P4HA1, TBC1D5, ARID2, RCOR1, CTBP2, NEDD4L, CCDC200, PARVB, MLLT3, SREK1, NFE2L1, EYA1, MIDEAS, SUCO, RNF145, PLIN2, YWHAG, EXT1, INTS6, BIRC6, KDM2B, SNTB1, HNRNPA2B1

Decreased expression (100):
FN1, GAPDH, FMN1, IFI16, DCBLD2, COL19A1, ACTG1, NPC1, LOC112694756, TNNC1, HSPA5, CALU, HMCN1, UBC, VCL, WWTR1, MDM2, SERPINE2, FRMD5, PDIA4, PTPN12, MITF, ICAM1, PTCHD4, VIM,
CPEB2, NPAS2, A2M, AHNAK, PI15, NCOA7, EHBP1, INPP5F, BRAF, ADNP, TM4SF1, ATF6, ARHGAP5, SEMA3A, ZKSCAN1, ST3GAL6, RHOJ, DSTYK, BACE2, ABL2, FRMD4A, ARFGEF2, OXR1, PRKRIP1, ANKRD28,
SMURF1, MMP14, ZMYND8, NAMPT, CDH19, APP, AHCYL2, RTN4, C10orf90, PDE10A, TMTC2, SLC25A36, DUSP6, EGR1, EGLN3, FHL2, ZC3H11A, SFTPA2, POTEF, UBE3C, SDCBP, TMEM87A, DMD, PNLIPRP3, CTNND1,
TCF12, RCAN1, GNS, KDM3A, HDAC9, HLA-E, CD59, VPS13B, UBE2H, ITFG1, KLHDC10, PUM2, SNCA, RUNX1, AOPEP, EXOC6B, POM121C, IFRD1, NPR2, IER3, TXNIP, ARPC2, FAM3C, PLCB1, ACTN1
